Gene set: CPC011 PC3 24H-wortmannin-10.0
Species: Homo sapiens
Database: Enrichr library LINCS L1000 Chem Pert
Set type: genes differentially expressed after treatment with a drug or compound
Resource: https://clue.io/

Up-regulated or higher (96):
- ACKR4 (atypical chemokine receptor 4)
- ACTG1 (actin gamma 1)
- ADA (adenosine deaminase)
- ALDH1L1 (aldehyde dehydrogenase 1 family member L1)
- ALG12 (ALG12 alpha-1,6-mannosyltransferase)
- AOX1 (aldehyde oxidase 1)
- APOE (apolipoprotein E)
- ARHGAP35 (Rho GTPase activating protein 35)
- ASCL3 (achaete-scute family bHLH transcription factor 3)
- ASTN2 (astrotactin 2)
- ATF2 (activating transcription factor 2)
- ATXN2L (ataxin 2 like)
- BET1 (Bet1 golgi vesicular membrane trafficking protein)
- C6orf120 (chromosome 6 open reading frame 120)
- CA4 (carbonic anhydrase 4)
- CALD1 (caldesmon 1)
- CAPN10 (calpain 10)
- CAPN9 (calpain 9)
- CASP10 (caspase 10)
- CASP6 (caspase 6)
- CCNA2 (cyclin A2)
- CD4 (CD4 molecule)
- CD47 (CD47 molecule)
- CEBPD (CCAAT enhancer binding protein delta)
- CGREF1 (cell growth regulator with EF-hand domain 1)
- CLASP2 (cytoplasmic linker associated protein 2)
- CNKSR1 (connector enhancer of kinase suppressor of Ras 1)
- CNOT3 (CCR4-NOT transcription complex subunit 3)
- CNOT8 (CCR4-NOT transcription complex subunit 8)
- COMMD4 (COMM domain containing 4)
- CRAT (carnitine O-acetyltransferase)
- CRH (corticotropin releasing hormone)
- CSF2 (colony stimulating factor 2)
- CTAGE11P (CTAGE family member 11, pseudogene)
- CYP2A7P1 (cytochrome P450 family 2 subfamily A member 7 pseudogene 1)
- DCAF11 (DDB1 and CUL4 associated factor 11)
- DENR (density regulated re-initiation and release factor)
- DHX38 (DEAH-box helicase 38)
- DMRT1 (doublesex and mab-3 related transcription factor 1)
- DNAH3 (dynein axonemal heavy chain 3)
- DPT (dermatopontin)
- DST (dystonin)
- DSTNP2 (DSTN pseudogene 2)
- EIF1AX (eukaryotic translation initiation factor 1A X-linked)
- ELP4 (elongator acetyltransferase complex subunit 4)
- ENPEP (glutamyl aminopeptidase)
- ENTREP3 (endosomal transmembrane epsin interactor 3)
- ETV2 (ETS variant transcription factor 2)
- FBXO11 (F-box protein 11)
- FERMT2 (FERM domain containing kindlin 2)
- FOXM1 (forkhead box M1)
- FRS2 (fibroblast growth factor receptor substrate 2)
- FUBP1 (far upstream element binding protein 1)
- FUS (FUS DNA/RNA binding protein)
- GABBR2 (gamma-aminobutyric acid type B receptor subunit 2)
- GAR1 (GAR1 ribonucleoprotein)
- GRIK1 (glutamate ionotropic receptor kainate type subunit 1)
- GRIN1 (glutamate ionotropic receptor NMDA type subunit 1)
- GSTT4 (glutathione S-transferase theta 4)
- H2BC8 (H2B clustered histone 8)
- HDAC6 (histone deacetylase 6)
- HIP1R (huntingtin interacting protein 1 related)
- INTS3 (integrator complex subunit 3)
- ITGB5 (integrin subunit beta 5)
- KCNK5 (potassium two pore domain channel subfamily K member 5)
- KDR (kinase insert domain receptor)
- LETM1 (leucine zipper and EF-hand containing transmembrane protein 1)
- LINC03124 (long independently transcribed non-coding RNA 3124)
- MFNG (MFNG O-fucosylpeptide 3-beta-N-acetylglucosaminyltransferase)
- NEUROG3 (neurogenin 3)
- NNT (nicotinamide nucleotide transhydrogenase)
- NOP14-AS1 (NOP14 antisense RNA 1)
- NOX4 (NADPH oxidase 4)
- NPHP4 (nephrocystin 4)
- OXA1L (OXA1L mitochondrial inner membrane insertase)
- PKP3 (plakophilin 3)
- PLGRKT (plasminogen receptor with a C-terminal lysine)
- PNP (purine nucleoside phosphorylase)
- POP4 (POP4 ribonuclease P/MRP subunit)
- PPFIBP2 (PPFIB scaffold protein 2)
- PPIA (peptidylprolyl isomerase A)
- PPIL2 (peptidylprolyl isomerase like 2)
- RABL6 (RAB, member RAS oncogene family like 6)
- RAD50 (RAD50 double strand break repair protein)
- RAE1 (ribonucleic acid export 1)
- RELB (RELB proto-oncogene, NF-kB subunit)
- RETREG2 (reticulophagy regulator family member 2)
- SDHAF3 (succinate dehydrogenase complex assembly factor 3)
- SLC27A3 (solute carrier family 27 member 3)
- SMAD3 (SMAD family member 3)
- SMARCA4 (SWI/SNF related BAF chromatin remodeling complex subunit ATPase 4)
- SMC1A (structural maintenance of chromosomes 1A)
- SPAG7 (sperm associated antigen 7)
- SYNRG (synergin gamma)
- ULK2 (unc-51 like autophagy activating kinase 2)
- ZWILCH (zwilch kinetochore protein)

Down-regulated or lower (195):
ACOT13, ACTB, ACTR5, ADAM5, ADCY1, ADGRE3, AEBP1, ALAD, ALDOB, ALOX12, ALOX12B, AMBRA1, AMD1, AMH, ANKHD1, ANKLE2, ANKRA2, ANKRD12, ANKRD36BP2, ANXA2, ANXA3, ANXA5, AP4S1, APAF1, APP,
APPBP2, ARAP3, ARF1, ARHGAP26, ARHGDIB, ARHGEF40, ARIH2, ARL1, ARMC8, ARSB, ARSL, ASB1, ASB4, ASNS, ASTN1, ASXL1, ATP5MJ, ATP6AP2, ATP6V1D, ATP8B4, ATRN, BACH1, BAD, BCAR3, BCL6,
BZW1, C19orf53, C22orf31, C2CD2, CACNA2D1, CADM4, CALR, CASK, CCDC88A, CCND2, CCNP, CCPG1, CD47, CD84, CD86, CDC16, CDC42EP3, CDH18, CDKL5, CEP97, CES3, CHAT, CHFR, CHRNA4, CHST3,
CIAO3, CIITA, CLDN9, CNIH1, CNOT4, COA1, COBLL1, COL4A6, COL5A1, COL8A2, COX5B, CRK, CYP2C9, CYP2D6, DAXX, DBN1, DCAKD, DDX18, DDX19A, DDX28, DEGS1, DLX4, DNAJC1, DUSP3, EED,
EGFR, EIF4EBP1, EIF4G1, ELF5, EPHA4, ERI2, FERMT2, FGFR2, FGFR3, FKBP15, FLJ11292, FOLH1, FRAT1, FRAT2, FUBP1, FUS, FUT2, FXYD3, GABRG2, GABRR2, GAP43, GARNL3, GART, GAS7, GDF2,
GFI1B, GGTLC2, GK, GMIP, GMPR2, GNAS, GNB3, GOLGA7, GORASP2, GPATCH3, GPX7, GRIA3, GRID2, GRN, GTF2A1, GTF2H5, GTPBP4, GUCA2B, GUCY1A2, H2AC4, H2AC6, H2AC8, H2AZ2, H2BC5, HAL,
HAMP, HGFAC, HMGCS1, HROB, IFNA2, IKBKE, IL1B, JMJD6, KHDC4, KIF14, LAGE3, LSR, MBTPS1, MYL9, OXCT1, PIP4K2B, POU2F2, PRKACA, PRR15L, PSME2, PTPRC, RBM15B, RPL39L, RPN1, RXYLT1,
SACK1E, SATB1, SCRN1, SH3BP5, SINHCAF, SMC4, STAT5B, STK25, TENT5A, TERF2IP, TIMM17B, TMEM242, TNIP1, TOR1A, TRAM2, TXNL4B, UBE3B, WASF3, YJU2, ZC2HC1C
